CPC006 CORL23 6H-menadione-10.0
Homo sapiens, Enrichr library LINCS L1000 Chem Pert

Set type: genes differentially expressed after treatment with a drug or compound
Resource: https://clue.io/

Up-regulated or higher (109):
AAK1, ABHD2, ADAMTS7, ADAP2, ADARB1, AGRN, AK2, ALG8, AMDHD2, APC, APOE, ARC, ARID4A, ARID5B, ARL6IP1, ATF4, BAP1, BATF, BCLAF1, BRD3OS, BSPRY, C11orf71, C1QA, C6orf62, CACNA1I,
CACNG4, CACNG5, CALU, CAPN10, CARMIL1, CCDC59, CCL25, CD44, CHD8, CHRNG, COPS3, CST8, CTRB2, CXXC1, DCAF6, DERA, DGCR11, DICER1, DMAC2, DPYSL3, DRD1, DSG2, DUSP5, EHMT1, EIF1AX,
EPHA3, EZH2, FAIM, FAM149B1, FBL, FBXL12, FGF5, FOXC2, GABRB3, GAPDH, GLP2R, GPATCH8, GPR107, GREM2, GYS1, HGF, HNF4G, HSP90B1, HSPH1, HYMAI, IGFBP1, IGFBP2, IGHM, ITGB6, JPT2,
KCNK1, KLK13, LAP3, MELK, MTERF3, NR0B1, NR0B2, NREP, NSUN6, NUDT21, OR10H2, P4HTM, PDIA6, PPWD1, PRCP, PSIP1, PTK2B, PTPRF, PVR, PXN, RAD50, RAD51C, REG1CP, TCERG1, TRIM13,
UBE2C, UBQLN2, URI1, UTP14A, UTP25, ZNF586, ZSCAN5A, ZSWIM1, ZWINT

Down-regulated or lower (54):
- ACAA2 (acetyl-CoA acyltransferase 2)
- ACOX3 (acyl-CoA oxidase 3, pristanoyl)
- ADAM17 (ADAM metallopeptidase domain 17)
- ADAM23 (ADAM metallopeptidase domain 23)
- AHCYL2 (adenosylhomocysteinase like 2)
- AK2 (adenylate kinase 2)
- AKR1C3 (aldo-keto reductase family 1 member C3)
- ALDH9A1 (aldehyde dehydrogenase 9 family member A1)
- ALDOA (aldolase, fructose-bisphosphate A)
- ANGEL2 (angel homolog 2)
- ANGPT2 (angiopoietin 2)
- APEH (acylaminoacyl-peptide hydrolase)
- ATXN7L1 (ataxin 7 like 1)
- BCL6 (BCL6 transcription repressor)
- CACNA1D (calcium voltage-gated channel subunit alpha1 D)
- CAPNS1 (calpain small subunit 1)
- CD68 (CD68 molecule)
- CDC16 (cell division cycle 16)
- CEND1 (cell cycle exit and neuronal differentiation 1)
- CLEC1B (C-type lectin domain family 1 member B)
- CLN5 (CLN5 lysosomal BMP synthase)
- COPB2 (coat protein complex I subunit beta 2)
- COPZ1 (coat protein complex I subunit zeta 1)
- COX7A2 (cytochrome c oxidase subunit 7A2)
- CTR9 (CTR9 component of Paf1/RNA polymerase II complex)
- CYP11A1 (cytochrome P450 family 11 subfamily A member 1)
- CYP2E1 (cytochrome P450 family 2 subfamily E member 1)
- CYP39A1 (cytochrome P450 family 39 subfamily A member 1)
- DBH (dopamine beta-hydroxylase)
- DFFB (DNA fragmentation factor subunit beta)
- DOCK6 (dedicator of cytokinesis 6)
- DTNA (dystrobrevin alpha)
- DUSP6 (dual specificity phosphatase 6)
- EHD1 (EH domain containing 1)
- ENOPH1 (enolase-phosphatase 1)
- GALE (UDP-galactose-4-epimerase)
- GPLD1 (glycosylphosphatidylinositol specific phospholipase D1)
- GPRASP3 (G protein-coupled receptor associated sorting protein family member 3)
- HAVCR1 (hepatitis A virus cellular receptor 1)
- IFT122 (intraflagellar transport 122)
- KAZN (kazrin, periplakin interacting protein)
- KIF5B (kinesin family member 5B)
- LHCGR (luteinizing hormone/choriogonadotropin receptor)
- LOX (lysyl oxidase)
- MACF1 (microtubule actin crosslinking factor 1)
- NGRN (neugrin, neurite outgrowth associated)
- NRIP3 (nuclear receptor interacting protein 3)
- PLPBP (pyridoxal phosphate binding protein)
- TAPBPL (TAP binding protein like)
- VCP (valosin containing protein)
- WASF3 (WASP family member 3)
- WASHC3 (WASH complex subunit 3)
- WNT7A (Wnt family member 7A)
- WSB2 (WD repeat and SOCS box containing 2)
